Organism: Homo sapiens
Source: Enrichr library HDSigDB Human 2021
Set type: gene signatures collected for Huntington's disease research
Resource: https://www.hdinhd.org/

Genes (181):
ABCB7, ACTR10, AFF4, AHCTF1, AKAP8, ANAPC1, ANKRD46, AP3S2, ARHGAP26, ARL1, ARL6, ARL6IP1, ATP5F1A, ATP6V0A1, ATP8A1, ATRN, BBS4, BIRC6, BIRC8, BPNT2, C1GALT1C1, CAB39, CAPN7, CDC42BPB, CHM,
CLCC1, CLCN4, CMTR1, CNTN1, COA3, COMMD4, COPE, CPSF2, CSDE1, CSNK2A1, CSNK2A3, DCAF5, DCTN3, DDOST, DDX46, DDX5, DLAT, DNAJC10, ELAPOR2, EMC10, ENSA, EP300, EXT2, FBXO25, FEM1B,
FNBP4, GAA, GAP43, GARS1, GDPD1, GLG1, GNA11, GNPTG, GPM6A, GTF2A1, H1-4, H2AZ1, H2BC11, HBP1, HDAC1, HDAC2, HDGFL3, HECTD1, HERC1, HERC2, HMG20A, HSP90AA1, HSP90AA4P, HSP90AB1, HSP90AB3P,
IMPA1, INTS4, IP6K1, IPO11, IPO9, ITFG1, JAK1, KDM5A, KIFAP3, KLHL22, KLHL7, LONRF2, LRPAP1, MARCHF6, MARF1, MATR3, MBIP, METTL4, MMAB, MPI, MRPL10, MTDH, MYCBP2, NAE1, NDFIP1,
NECAP1, NICN1, NMT1, NOL7, NR2C2, NUDCD3, NUDT21, OPA3, OSCP1, OTUB1, PAFAH1B1, PARK7, PCDHGB1, PHF2, PHF20, PIK3C3, PKIA, PPME1, PPP2R1A, PSMB1, PSMD2, QRICH1, RAB22A, RABGAP1L, RALGAPB,
RAN, REX1BD, RNF14, RNF220, RPS3, RTCB, RTL8A, RTL8B, RTL8C, SAP18, SEC23A, SLC22A17, SLC25A12, SLC30A10, SNRNP200, SNRPB, SON, SPCS2, SQSTM1, SRPK2, SSRP1, STK24, STK25, STT3A, SUPT5H,
TASOR2, THRAP3, TMEM106B, TMEM126B, TNKS2, TPP2, TRIM23, TRIM28, TRIM35, TRIP12, TSPAN3, UBE2J1, UFL1, USP24, USP7, VPS11, VPS33A, VPS4A, WDR48, WDR7, WDR82, XIAP, XPO6, ZCCHC7, ZDHHC17,
ZFR, ZMYM4, ZNF292, ZNRD2, ZWINT, ZYG11B

Gene list: Genes Up-Regulated Upon ZFP mHtt Repressor Treatment In R6/2 Astrocytes PMID31619545
Study: PMID:31619545
